Organism: Mus musculus
Source: Enrichr library HDSigDB Mouse 2021
Set type: gene signatures collected for Huntington's disease research
Resource: https://www.hdinhd.org/

Genes (14):
- Aqp4 (aquaporin 4)
- Gpld1 (glycosylphosphatidylinositol specific phospholipase D1)
- Dusp4 (dual specificity phosphatase 4)
- Cd44 (CD44 antigen)
- Egr4 (early growth response 4)
- Lamb1 (laminin B1)
- Bbox1 (gamma-butyrobetaine hydroxylase 1)
- Zp2 (zona pellucida glycoprotein 2)
- Scg2 (secretogranin II)
- Zbtb16 (zinc finger and BTB domain containing 16)
- S100a8 (S100 calcium binding protein A8 (calgranulin A))
- Aqp1 (aquaporin 1)
- Dclk1 (doublecortin-like kinase 1)
- Etnppl (ethanolamine phosphate phospholyase)

Set: HD Markers In Human Cerebellum (HG-U133B) E-AFMX-6
Study: E-AFMX-6
